Silenced gene: SLBP
Species: Homo sapiens
Database: CM4AI KOLF21J CRISPRi Gene Perturbation Atlas, Harmonizome

Up-regulated genes (77):
- ANO9 (anoctamin 9)
- SNX31 (sorting nexin 31)
- PPARA (peroxisome proliferator activated receptor alpha)
- TOM1 (target of myb1 membrane trafficking protein)
- FHIP1B (FHF complex subunit HOOK interacting protein 1B)
- WDR90 (WD repeat domain 90)
- GLA (galactosidase alpha)
- DPF3 (double PHD fingers 3)
- OR2B6 (olfactory receptor family 2 subfamily B member 6)
- REXO5 (RNA exonuclease 5)
- H2BC11 (H2B clustered histone 11)
- COLGALT2 (collagen beta(1-O)galactosyltransferase 2)
- DOCK10 (dedicator of cytokinesis 10)
- UBAP1L (ubiquitin associated protein 1 like)
- CCDC149 (coiled-coil domain containing 149)
- TMEM114 (transmembrane protein 114)
- TCEAL1 (transcription elongation factor A like 1)
- TPRN (taperin)
- H2BC21 (H2B clustered histone 21)
- PNPO (pyridoxamine 5'-phosphate oxidase)
- NPIPB12 (nuclear pore complex interacting protein family member B12)
- TTC23L (tetratricopeptide repeat domain 23 like)
- LEMD1 (LEM domain containing 1)
- PRDM4 (PR/SET domain 4)
- MALT1 (MALT1 paracaspase)
- FA2H (fatty acid 2-hydroxylase)
- MAFA (MAF bZIP transcription factor A)
- HTRA1 (HtrA serine peptidase 1)
- ZBTB32 (zinc finger and BTB domain containing 32)
- CNP (2',3'-cyclic nucleotide 3' phosphodiesterase)
- CKMT2 (creatine kinase, mitochondrial 2)
- PORCN (porcupine O-acyltransferase)
- LRRC8E (leucine rich repeat containing 8 VRAC subunit E)
- UBXN11 (UBX domain protein 11)
- FHDC1 (FH2 domain containing 1)
- GUCA1B (guanylate cyclase activator 1B)
- CLIC6 (CLIC family member 6)
- TMEM150A (transmembrane protein 150A)
- ADAMTS10 (ADAM metallopeptidase with thrombospondin type 1 motif 10)
- SYCE2 (synaptonemal complex central element protein 2)
- VKORC1 (vitamin K epoxide reductase complex subunit 1)
- NOL4 (nucleolar protein 4)
- RIPPLY3 (ripply transcriptional repressor 3)
- CD82 (CD82 molecule)
- BHLHE41 (basic helix-loop-helix family member e41)
- EPSTI1 (epithelial stromal interaction 1)
- FAM111B (FAM111 trypsin like peptidase B)
- SHF (Src homology 2 domain containing F)
- ITPRID2 (ITPR interacting domain containing 2)
- DPCD (deleted in primary ciliary dyskinesia homolog (mouse))
- GSDMA (gasdermin A)
- FSIP2 (fibrous sheath interacting protein 2)
- HLA-DQB1 (major histocompatibility complex, class II, DQ beta 1)
- SDR42E2 (short chain dehydrogenase/reductase family 42E, member 2)
- SIX5 (SIX homeobox 5)
- CATSPER4 (cation channel sperm associated 4)
- NANOGP8 (Nanog homeobox retrogene P8)
- PEX16 (peroxisomal biogenesis factor 16)
- PJA2 (praja ring finger ubiquitin ligase 2)
- PCCA (propionyl-CoA carboxylase subunit alpha)
- NOS3 (nitric oxide synthase 3)
- MISFA (mitochondrial sheath formation associated)
- MTA3 (metastasis associated 1 family member 3)
- CAMTA2 (calmodulin binding transcription activator 2)
- KTI12 (KTI12 chromatin associated homolog)
- SHKBP1 (SH3KBP1 binding protein 1)
- RAB3A (RAB3A, member RAS oncogene family)
- FAM114A1 (family with sequence similarity 114 member A1)
- FCHSD1 (FCH and double SH3 domains 1)
- CERS1 (ceramide synthase 1)
- TEKTIP1 (tektin bundle interacting protein 1)
- HLA-F (major histocompatibility complex, class I, F)
- UTS2B (urotensin 2B)
- ANKMY1 (ankyrin repeat and MYND domain containing 1)
- SPMIP2 (sperm microtubule inner protein 2)
- KIZ (kizuna centrosomal protein)
- DSCAM (DS cell adhesion molecule)
